# AE-56-RB57_0.01uM

Organism: Homo sapiens
Source: Harmonizome dataset NIBR DRUG-seq U2OS MoA Box Gene Expression Profiles
Set type: drug perturbation
Association: gene-drug perturbation associations by differential expression of gene following drug perturbation
Measurement: gene expression by RNA-seq

Dose=0.01uM (Novartis)

Increased expression (25):
- RPS21 (ribosomal protein S21)
- UQCR10 (ubiquinol-cytochrome c reductase, complex III subunit X)
- FAU (FAU ubiquitin like and ribosomal protein S30 fusion)
- RPLP1 (ribosomal protein lateral stalk subunit P1)
- POLR2L (RNA polymerase II, I and III subunit L)
- UQCRQ (ubiquinol-cytochrome c reductase complex III subunit VII)
- RPL9 (ribosomal protein L9)
- COX6A1 (cytochrome c oxidase subunit 6A1)
- UQCR11 (ubiquinol-cytochrome c reductase, complex III subunit XI)
- RPS23 (ribosomal protein S23)
- RPL38 (ribosomal protein L38)
- RPS29 (ribosomal protein S29)
- RPS12 (ribosomal protein S12)
- ROMO1 (reactive oxygen species modulator 1)
- RPLP2 (ribosomal protein lateral stalk subunit P2)
- COX5B (cytochrome c oxidase subunit 5B)
- RPS17 (ribosomal protein S17)
- UBA52 (ubiquitin A-52 residue ribosomal protein fusion product 1)
- TMSB10 (thymosin beta 10)
- NDUFA11 (NADH:ubiquinone oxidoreductase subunit A11)
- RPS27A (ribosomal protein S27a)
- RPS13 (ribosomal protein S13)
- RPS10 (ribosomal protein S10)
- MT1E (metallothionein 1E)
- RSL24D1 (ribosomal L24 domain containing 1)

Decreased expression (16):
PPDPF, MYL6, ALDH9A1, LRRC37B, NFKBIA, UBAP2, SF3B6, CDC20, RXYLT1, CDKN2C, RBPJ, ZNF740, TAFA5, NOP53, C8orf88, RMDN3
